Organism: Homo sapiens
Source: Enrichr library LINCS L1000 Chem Pert
Set type: genes differentially expressed after treatment with a drug or compound
Resource: https://clue.io/

Up-regulated or higher (144):
ACO2, ACTL7A, ADAM10, ADCY2, ADCY3, ADD3, ADH5, ADRA2A, AGRN, AKR1D1, AKT1, ALDH6A1, ANKRD12, ANP32A, AP3D1, APEH, APIP, APOE, ARHGAP35, ARHGEF18, ARID5A, ASAP2, ASB4, ASMT, ASRGL1,
ASS1, ATG12, ATP11A, ATP5PD, ATP8A1, B9D2, BCAT2, BCKDK, BCL2L14, BCR, BLOC1S1, BTN3A2, C2CD5, C5, CASP10, CAT, CBLL1, CBX4, CCDC22, CCL25, CD40, CD55, CD81, CDH3, CDHR1,
CDKN2D, CELSR3, CEP76, CGGBP1, CGREF1, CHRNA9, CLN3, CLOCK, CNTN2, CNTN5, COCH, COL19A1, COL8A2, CORO2B, CPA4, CRB1, CRTC1, CRTC3, CRY2, CTF1, CYP2A6, CYP2J2, CYP2W1, DAZAP2, DCAF10,
DENND4A, DENR, DHX38, DHX9, DNAH9, DPF2, DRD2, DYNC2LI1, EBNA1BP2, EIF3M, ELAVL1, ENSA, EP300, EPB41L2, EPCAM, EPOR, ERG28, ERLIN1, EXOC1, FADS1, FAM13B, FBXO9, FER, FERRY3, FOXO4,
GFAP, GNG11, GREM2, GRID2, GTSE1, H3C11, HEMK1, HESX1, HSD17B11, IDH2, IFT81, JUN, KCNJ5, KIF5C, KRT10, LMF2, MACROH2A2, MAIP1, MNAT1, MVB12B, MYDGF, PAF1, PCDH7, PLXNA1, PPARG,
PPP1R14B, PPP1R17, PTK2B, RBM15B, RNF34, RRP8, SLC1A4, SNCA, STX1A, STXBP2, TBC1D31, THAP11, TRIM13, VIPAS39, YJU2, ZNF395, ZNF79, ZNHIT3, ZNHIT6

Down-regulated or lower (49):
ANO10, YRDC, FZR1, LINC01565, BTD, IREB2, PRAMEF11, NR3C2, CREBL2, DTNB, ARL1, ATXN2L, ATP2B2, ABL1, DCAF6, ATP8B4, ATP6V0C, IKBKE, KNOP1, EPHX2, ACOX1, CLINT1, TIMM9, CMA1, CDKL3,
NUDT7, JUN, HIC2, CHAC1, NPFF, CDC16, GMFB, MYCBP2, DPY19L2P2, APOE, CCL17, ANAPC5, NUP188, EED, HTR5A, DNPH1, CCND3, NR0B2, AGL, SMC4, NR0B1, HMBS, RAB14, BCL2

Gene set: CPC002 VCAP 24H-BRD-K32501161-10.0
